Gene set: CPC005 A375 6H-mbcq-10.0
Species: Homo sapiens
Database: Enrichr library LINCS L1000 Chem Pert
Set type: genes differentially expressed after treatment with a drug or compound
Resource: https://clue.io/

Up-regulated or higher (43):
ACOX1, ACSBG1, ADH5, AKT1, AMDHD2, AP3S2, APOE, APOOL, ARFRP1, ARHGAP32, ASB6, ASF1B, ATF7IP, CD209, CD6, CDC42SE1, CDKN2D, CEACAM5, COLGALT2, DRD1, DYRK1B, DYRK2, EBP, FAHD2A, FBXO11,
FZD1, GDI2, GJB3, GM2A, GP9, H3C11, HCG4B, ITGAE, MACROH2A1, NCK2, NTRK2, PMS2P3, PTPRF, RMC1, SIKE1, TMEM97, ZSWIM1, ZWILCH

Down-regulated or lower (27):
ADRA1A ADRB2 AFF1 ALX1 APOA1 ARPC2 ASB4 CHAC1 CTBP2 CYP1A2 DEXI DUT ELK4 EPS15 FN1 GSDME HSPH1 HTR3A IGHM IL16 IL17RC INPP5B KATNA1 KLF2 LHX1
POLR2E STMN1
